# PPME1

Organism: Homo sapiens
Source: CM4AI KOLF21J CRISPRi Gene Perturbation Atlas, Harmonizome

Up-regulated genes (263):
AANAT, ABAT, ACP4, ACSM1, ADRB1, AFF4, AIFM1, ALCAM, ALDH3B1, ALOX15B, ALX3, ANGPTL6, ANKRD6, APBB1IP, APOA1, APOC1, ARHGAP29, ARL16, ARL17A, ARL8A, ART4, ASB17, ASCC1, ATF5, ATXN7L2,
BAZ2A, BIN2, BNIP5, BPI, BTK, C11orf86, C1orf122, C7orf25, CAMK2B, CCDC13, CCNT1, CD1C, CD300LF, CD300LG, CD5, CDH26, CELA2A, CELF6, CEP57L1, CETP, CHCT1, CIMAP1A, CIMAP2, CNGB1, CNN2,
CNTNAP2, COL22A1, CPLANE2, CRYBA4, CSPG4, CSTB, CYP26C1, DAW1, DDN, DMRTA2, DNPH1, DPRX, DRC7, ECM1, EGLN3, EMILIN1, ENPP6, ENTPD8, EPCAM, EPX, ESS2, ESYT2, EVPL, EZHIP, FAIM2,
FAM25G, FOXO3B, FPGT, FUT1, FXYD2, GABRG1, GALNTL5, GALR2, GATAD1, GJA4, GJB3, GLIPR1L2, GLS, GMCL1, GPR156, GPR35, GPRC5D, GSTT4, GSX2, H1-6, HERC4, HMX3, HNRNPLL, HRH4, HSD17B1,
HSD17B13, HSPA1A, HTR1B, ICAM2, ICAM5, IL12A, IL17B, IL1RAP, IL21R, IL31RA, INSRR, IRS1, ISLR2, KCNA7, KCNK3, KCNT1, KTN1, LARGE1, LHX1, LRP3, LRRC24, LRRC28, LVRN, LY6L, MAML1,
MAMLD1, MAPKBP1, MATN4, MDFIC2, MED14, MEIS2, MIXL1, MOCS2, MS4A6E, MST1, MUC3A, MYO16, MYO1A, NAT2, NBPF8, NDUFA13, NKPD1, NLRP3, NOP2, NOTCH2NLR, NPC1L1, NPIPA8, NPIPB15, NUDT22, NUTM2A,
OR14A16, OR2AT4, OR2K2, OSTN, OTOA, P2RY6, PADI6, PAG1, PBOV1, PCDHGA3, PDE6C, PDZRN4, PLD6, PLEKHD1, PNMA8B, POF1B, PPP1R26, PRSS36, PRSS51, PSCA, PSG9, PSORS1C1, PTGDS, PTGS2, PTK6,
PTPN22, QTMAN, RAD21L1, RASA4, RASD1, RASGRF1, RB1CC1, RDH8, REN, RGPD3, RGS11, RHCG, RNF7, RTN4RL1, S100A2, S100Z, SAP30BP, SBSN, SCARA5, SCGB3A1, SDSL, SEMA6A, SERPINA5, SETD3, SGCA,
SH2D6, SIAE, SLC12A3, SLC16A6, SLC22A13, SLC23A3, SLC6A13, SMUG1, SMYD1, SNX29, SOWAHA, SPDEF, SPHKAP, SPINK1, SPINK13, SPINT2, ST6GALNAC2, STARD3, STRC, SUPT6H, SYCP2, TACR2, TAS2R41, TBC1D28, TCEA3,
TDRD6, TEX101, TIMM44, TMED6, TMEM209, TMIGD2, TMIGD3, TNFRSF9, TP53TG5, TPM2, TRIM46, TRIM59, TRPM8, TRPV6, TSEN34, TSKS, TSLIG3A, TUBB1, UBE2G1, UGT1A8, VIT, VPS51, WFDC6, WFDC8, WNT11,
WNT16, XKR9, XRCC6, YIPF7, YKT6, ZAR1, ZBED6, ZBTB48, ZHX1, ZNF471, ZNF561, ZNF765, ZNG1C
